# IL5

Organism: Homo sapiens
Source: Harmonizome dataset LINCS L1000 CMAP CRISPR Knockout Consensus Signatures
Set type: gene perturbation
Association: gene-gene associations by differential expression of gene A following perturbation of gene B
Measurement: gene expression by L1000 assay

interleukin 5. This gene encodes a cytokine that acts as a growth and differentiation factor for both B cells and eosinophils. The encoded cytokine plays a major role in the regulation of eosinophil formation, maturation, recruitment and survival. The increased production of this cytokine may be related to pathogenesis of eosinophil-dependent inflammatory diseases. This cytokine functions by binding to its receptor, which is a heterodimer, whose beta subunit is shared with the receptors for interleukine 3 (IL3) and colony stimulating factor 2 (CSF2/GM-CSF). This gene is located on chromosome 5 within a cytokine gene cluster which includes interleukin 4 (IL4), interleukin 13 (IL13), and CSF2 . This gene, IL4, and IL13 may be regulated coordinately by long-range regulatory elements spread over 120 kilobases on chromosome 5q31. [provided by RefSeq, Jul 2013] (NCBI Entrez Gene Database, 3567)

Increased expression (250):
CRIP1, NFKBIE, CRYAB, ID3, ECM1, EFNA1, TLCD3A, COL11A1, LTF, CA2, MT1X, ASPN, MFAP5, DIPK1A, HSPB1, SCNN1A, BIRC3, HSPA2, CXCL1, CCN2, AEBP1, ADM, GJA1, TNFAIP3, NUSAP1,
AHNAK2, PLK1, CRK, EIF4A3, CHKB, CA12, NRCAM, CLCA2, TCN1, PFKFB3, AQP3, SERPINB2, S100P, GRB14, CEACAM6, CXCL5, KRT14, ZNF91, RHOB, TUFT1, CXCL3, SLC39A14, RSL1D1, PROM1, NXN,
RRAD, LIMK2, F3, CHEK1, TGFA, S100A7, TUBB2A, POLR2I, GPRC5A, HSD11B2, GPM6B, NAT1, MSX1, PTP4A1, VSNL1, NDRG1, IL18, CXCL8, ENO2, NDN, MT1HL1, MT1G, NSDHL, COG2, H1-0,
KRT81, S100A14, HOXB6, COL9A3, KRT6A, BLNK, BTG2, KLF10, AGT, SLC27A2, ACKR3, IKZF1, H1-10, GADD45B, CSRP2, OLFML2A, SERPINB3, NIP7, PGAM1, MKNK2, NPY1R, SLC6A8, XIC, RFC5, SLC7A5,
RASGRP1, CRCT1, QRSL1, SCGB2A1, HTRA1, KLK5, SDC1, EEF1A2, MAL, MAP1LC3B, PMAIP1, ETNPPL, CXCL2, CEACAM1, CD79A, C21orf91, PRG2, FA2H, CALB1, IGLL1, GSTP1, PTBP3, PMP2, SH3TC1, MAN1C1,
MLLT11, FSCN1, LCN2, ATF4, RAB11FIP1, CDA, GOLM1, CLDN1, PTGES, LEFTY1, ZFP36L1, CCL20, CALML5, INSR, C3orf52, TOB1, MMP11, SERPINB4, MT1H, SLC2A3, ZNF281, MICB, LAMB1, SLC2A1, SLC31A2,
PDZD8, HMOX1, HSPA6, DNTT, PHLDA1, ETFB, SEC14L2, CAMK2N1, PLP1, TFF1, INHBA, FOSL2, SHCBP1, ARPP19, TNFSF9, THY1, JMJD6, CSTA, ARL8B, SPAG1, CD74, ZMAT3, DDIT4, CERS6, SLC43A3,
OXA1L, PAWR, SNAP25, RHCG, B4GALT4, TNNT1, YTHDF1, GPRC5B, MRS2, VCAN, DSG3, CDKN1A, MRPL18, ALDH3A1, KCNJ16, MT2A, HACD1, DNAJB1, CST1, C1GALT1, KHDRBS3, CD27, ACTN1, NDUFA9, COX7A1,
PYGL, TSPAN13, CTSV, NNMT, CXCL12, RMND1, BAALC, TCP1, E2F2, TUBA4A, FABP7, PTPRZ1, GCNT3, TNIP1, TPD52, MALT1, NUPR1, MEF2A, PDZK1, FAM169A, ACD, PGF, KLK10, HILPDA, NHERF1,
ELANE, SORBS1, SEPTIN4, S100A8, TNFRSF10B, PHLPP1, OLFML2B, TCL1A, SPRR1B, UPP1, STK26, RBPMS, FDXR, ASCC1, CLTB, UBE2S, NLRP2, GARS1, MT1F, ADGRE5, SORBS3, GADD45A, NRN1, COX6B1, CREG1

Decreased expression (250):
CDKN2A, COL1A2, ADI1, COLEC12, RB1, SRGN, FBP1, RNASE1, ANPEP, KDM5D, KRT18, IFI44L, COL6A3, PTN, FABP4, BLTP2, SFTPA2, DPYD, TIMP1, ABCC4, TBX3, ZBTB20, PLXNC1, FIS1, SRC,
APLP2, NES, TMT1A, PSMD10, TYROBP, EIF1AY, LDOC1, ANOS1, CCR1, DLK1, C4BPA, BST2, AKR7A3, MS4A4A, MYBL1, PLAT, CPA3, CD300A, LYZ, SIRT3, DDAH1, GNG11, ADAM9, C2CD5, FOXF2,
CXCR4, CD93, ARHGAP29, CTSZ, ZFC3H1, FOXF1, CSRP3, FCER1G, FUT8, MFAP4, PFDN4, EPS8, MMP19, S100A4, MET, MGP, RPS4Y1, TENT4A, DAP, OGT, CLEC7A, SMS, IFI6, OAS1, FZD2,
CD48, OAS3, SLC25A24, CEP170, CARD8, S100A6, TMEM158, RGS5, GABRE, SPON2, IFIT1, LY86, GSAP, IFI44, RUFY2, OAS2, AMIGO2, NOTCH2NLA, FAR2, COL3A1, CEP15, GMPR, ENG, ACOT9, TRPV2,
PPARG, SLC75A1, NR2F1, CGA, SCGB1A1, MME, LRP8, THAP11, GIMAP6, PTGIS, ACSL5, FRY, AP1S2, LPAR6, TREM2, CCR5, PDE10A, OXTR, RERE, PLEK, SHOX2, SNX7, MAGEA3, CD36, LY6E,
PLD3, UTRN, FAM193B, FMO2, NKTR, IKBKE, CLIC5, GLIPR1, PRKCI, CPB1, KCTD12, HPCAL1, AHR, AKR7A2, SLIT2, TGM2, RGS1, TBL1X, NAV3, RSAD2, TRIO, ASAP2, TMOD1, DDR2, CCNF,
CYBB, BLTP1, DMBT1, TARDBP, SMYD2, NIBAN1, TADA2A, MYH11, SOX11, CHI3L1, DDX3Y, CXCL10, MTF2, NDRG3, ATP8A1, SFTPB, LCP1, F13A1, ISG15, VSIG4, XAF1, LY96, ITGAM, ADARB1, MICAL2,
ATRX, TLR4, FXYD6, TMEM14B, ZFHX4, CITED1, LGR5, ATP2B1, ADGRF5, FUBP1, GIMAP4, CHIT1, NEAT1, SFTPC, SKP2, CD46, LGALS13, MLF1, EML3, METTL3, C1QA, LRRC17, RNASE6, ZNF160, TM4SF1,
SEPTIN10, COL1A1, TMEM164, CSRP1, PJA1, ARMCX2, MTMR11, MMP2, SEMA3C, FBXW12, RAD21, PIKFYVE, TSPO, WDTC1, BTF3P11, PRDX4, TRIP13, COMT, MDK, FGR, VEGFD, SEL1L3, DKFZP586I1420, SERPINA1, ENPP1,
RIN2, ADAMTS1, APOC1, SFRP1, YTHDC2, KANK1, DESI1, PANK3, ADAMDEC1, PSIP1, FNDC3A, CDH6, TRRAP, CAMKK2, BDNF, PDIA4, PLA2G7, PRP4K, NELL2, DKK2, CD53, FCGR2B, PKIA, DHRS2, DRAM1

Link: https://ncbi.nlm.nih.gov/gene/3567
